Gene set: COMMD8
Species: Homo sapiens
Database: Harmonizome dataset CM4AI KOLF21J CRISPRi Gene Perturbation Atlas
Description: COMM domain containing 8.  (NCBI Entrez Gene Database, 54951)
Set type: gene perturbation
Association: gene-gene perturbation associations by differential expression of gene A following perturbation of gene B
Measurement: gene expression by RNA-seq

Increased expression (229):
PNLIPRP1, C8orf74, HSPA1L, MEI1, PRSS36, ITGA10, NOS3, SYCP2, PRDM6, DRP2, CFAP47, FSTL3, FAM43B, SCN10A, PLN, ARR3, SRARP, SMIM31, NR1H4, CES4A, MYBPHL, MRO, REPS2, LRRC56, PGBDF,
AKR1C2, ADRB2, UGT1A1, DMRTC1B, TYRP1, PAX7, GLUD2, HGD, PAX6, TNNI1, OSR2, LILRB3, CXCL2, DLL4, PTK6, FAM216B, ATOH1, TAS2R19, RSPH1, OR6J1, FGF9, TPRX1, MAGED4, DPPA3, HAS1,
CHL1, C3orf22, PTGER3, PRODH, TMEM72, CRH, MEIKIN, PCDHGA12, CIMIP4, RD3, WDR64, RDH8, TSPAN8, FAM90A11, OR51M1, GATA5, CLEC6A, TCERG1L, HBG2, ST6GALNAC2, H4C14, PEAK3, CATSPERZ, MINAR1, PACC1,
SPATS1, GIPC3, GBP3, GPR83, ABHD15, CNTFR, NTRK1, SRL, CFHR3, FOLR1, PDE6C, SLC46A3, SLC46A2, GNLY, COL19A1, KLHL35, IZUMO1, GLIPR1L2, CCR1, OVOL3, DMBX1, MSX2, CATSPER3, PCDHB11, PRB2,
OR4F17, LYL1, BEAN1, SLA2, LRRC46, FNDC8, CCDC154, NACA2, RPA4, CTXN2, ITGB3, DUSP26, GNG8, MAGEB17, PLA2G12B, FZD1, FZD3, UTS2B, HAMP, DNAH12, SSC5D, PPP1R14C, FSHR, DRD2, TRIM52,
PSKH2, SLC6A13, SPINK9, WFDC8, HK3, AQP7, ISL1, KCNS1, CST1, ZC3H11D, PSG8, OR51I2, SPDYE2B, KCNK15, GOLGA6C, ESPNL, RAB7B, GGN, ICAM5, ABI3, PLA2G5, TTC24, MS4A10, SLC36A2, CCDC170,
ITGAX, TMEM184A, PPP1R3A, HTR4, ACTR3C, NMBR, TRPM1, NUTM2D, CARD9, CD80, PTCRA, PHGR1, GPR149, PSMA8, LRRC74B, ETNPPL, KLHDC1, LOC122539214, CFAP126, CDC20, THOC3, EDEM1, DPM1, YWHAH, ALKBH5,
CSNK2A1, CYB5R4, DCDC2, NUDT21, SDHAF1, RRM2B, TNS1-AS1, LAMA4, SYNM, VPREB3, PPM1L, SCAF8, SAMD3, RPL18, SRP19, GPHRB, GPBP1L1, POMGNT1, CHCT1, RPS20, THRAP3, MIF, CYC1, XG, SDC2,
FAM171B, BOD1L1, SRR, RRP7A, EXOSC9, CTXN1, FBF1, XPOT, MARCHF3, ANTXR2, NDUFB4, CYB561A3, ZNF653, H1-5, ALDH18A1, PSMB7, GAB1, SLC43A1, TAF5, ZNF615, CEP128, PDGFB, NUB1, MINK1, DHCR24,
NUP153, PAQR8, CECR2, WDSUB1

Decreased expression (117):
- CCDC175 (coiled-coil domain containing 175)
- PNMT (phenylethanolamine N-methyltransferase)
- MAPK8IP2 (mitogen-activated protein kinase 8 interacting protein 2)
- COLQ (collagen like tail subunit of asymmetric acetylcholinesterase)
- P2RY11 (purinergic receptor P2Y11)
- VWA2 (von Willebrand factor A domain containing 2)
- ECT2L (epithelial cell transforming 2 like)
- APOBEC3B (apolipoprotein B mRNA editing enzyme catalytic subunit 3B)
- GIPR (gastric inhibitory polypeptide receptor)
- MTURN (maturin, neural progenitor differentiation regulator homolog)
- HMX2 (H6 family homeobox 2)
- NR4A2 (nuclear receptor subfamily 4 group A member 2)
- ACRBP (acrosin binding protein)
- CHTF8 (chromosome transmission fidelity factor 8)
- KAT2B (lysine acetyltransferase 2B)
- KCTD4 (potassium channel tetramerization domain containing 4)
- LOC124904542 (uncharacterized LOC124904542)
- APOL6 (apolipoprotein L6)
- TMT1B (thiol methyltransferase 1B)
- MSX1 (msh homeobox 1)
- XKRX (XK related X-linked)
- ARHGEF33 (Rho guanine nucleotide exchange factor 33)
- HRH1 (histamine receptor H1)
- ZNF284 (zinc finger protein 284)
- KIRREL2 (kirre like nephrin family adhesion molecule 2)
- C6orf58 (chromosome 6 open reading frame 58)
- VAMP8 (vesicle associated membrane protein 8)
- BRINP3 (BMP/retinoic acid inducible neural specific 3)
- HNF1B (HNF1 homeobox B)
- TNS4 (tensin 4)
- RUNX3 (RUNX family transcription factor 3)
- KMO (kynurenine 3-monooxygenase)
- WDR70 (WD repeat domain 70)
- JSRP1 (junctional sarcoplasmic reticulum protein 1)
- SLC6A17 (solute carrier family 6 member 17)
- CXCR2 (C-X-C motif chemokine receptor 2)
- CCDC184 (coiled-coil domain containing 184)
- OR56A1 (olfactory receptor family 56 subfamily A member 1)
- DPH1 (diphthamide biosynthesis 1)
- ZNF750 (zinc finger protein 750)
- CENPO (centromere protein O)
- PCDHGB7 (protocadherin gamma subfamily B, 7)
- ST6GALNAC4 (ST6 N-acetylgalactosaminide alpha-2,6-sialyltransferase 4)
- NSD1 (nuclear receptor binding SET domain protein 1)
- CNTN1 (contactin 1)
- EPHA1 (EPH receptor A1)
- TSSK3 (testis specific serine kinase 3)
- MAML1 (mastermind like transcriptional coactivator 1)
- ROMO1 (reactive oxygen species modulator 1)
- UNC5B (unc-5 netrin receptor B)
- RBM15 (RNA binding motif protein 15)
- TUFT1 (tuftelin 1)
- MPI (mannose phosphate isomerase)
- ATP6V0E2 (ATPase H+ transporting V0 subunit e2)
- SLC49A3 (solute carrier family 49 member 3)
- ANKRD65 (ankyrin repeat domain 65)
- GLIPR1 (GLI pathogenesis related 1)
- RNF103 (ring finger protein 103)
- CENATAC (centrosomal AT-AC splicing factor)
- GRK2 (G protein-coupled receptor kinase 2)
- FBXO24 (F-box protein 24)
- PDGFD (platelet derived growth factor D)
- CCDC186 (coiled-coil domain containing 186)
- HGSNAT (heparan-alpha-glucosaminide N-acetyltransferase)
- TMEM240 (transmembrane protein 240)
- SNX22 (sorting nexin 22)
- THAP10 (THAP domain containing 10)
- UCMA (upper zone of growth plate and cartilage matrix associated)
- PHKA1 (phosphorylase kinase regulatory subunit alpha 1)
- AMOTL1 (angiomotin like 1)
- GOT2 (glutamic-oxaloacetic transaminase 2)
- NUDT5 (nudix hydrolase 5)
- KNOP1 (lysine rich nucleolar protein 1)
- RAI14 (retinoic acid induced 14)
- TMEM222 (transmembrane protein 222)
- PELI2 (pellino E3 ubiquitin protein ligase family member 2)
- HSPA8 (heat shock protein family A (Hsp70) member 8)
- FANCE (FA complementation group E)
- SPIRE1 (spire type actin nucleation factor 1)
- PDS5B (PDS5 cohesin associated factor B)
- PARP9 (poly(ADP-ribose) polymerase family member 9)
- IL20RB (interleukin 20 receptor subunit beta)
- MEGF10 (multiple EGF like domains 10)
- PNPLA7 (patatin like domain 7, lysophospholipase)
- UQCC3 (ubiquinol-cytochrome c reductase complex assembly factor 3)
- LPAR6 (lysophosphatidic acid receptor 6)
- BCDIN3D (BCDIN3 domain containing RNA methyltransferase)
- CMIP (c-Maf inducing protein)
- CCDC136 (coiled-coil domain containing 136)
- DENND2C (DENN domain containing 2C)
- EIF2A (eukaryotic translation initiation factor 2A)
- ANKRD29 (ankyrin repeat domain 29)
- MTOR (mechanistic target of rapamycin kinase)
- AGA (aspartylglucosaminidase)
- CRPPA (CDP-L-ribitol pyrophosphorylase A)
- CHCHD6 (coiled-coil-helix-coiled-coil-helix domain containing 6)
- TRAP1 (TNF receptor associated protein 1)
- SLC35G1 (solute carrier family 35 member G1)
- ALG8 (ALG8 alpha-1,3-glucosyltransferase)
- EMC3 (ER membrane protein complex subunit 3)
- TIAM1 (TIAM Rac1 associated GEF 1)
- AKAP10 (A-kinase anchoring protein 10)
- TP53I11 (tumor protein p53 inducible protein 11)
- RFFL (ring finger and FYVE like domain containing E3 ubiquitin protein ligase)
- KREMEN2 (kringle containing transmembrane protein 2)
- KCNH1 (potassium voltage-gated channel subfamily H member 1)
- CDH26 (cadherin 26)
- DNAJC12 (DnaJ heat shock protein family (Hsp40) member C12)
- LINGO3 (leucine rich repeat and Ig domain containing 3)
- HACL1 (2-hydroxyacyl-CoA lyase 1)
- TBCD (tubulin folding cofactor D)
- EPHA7 (EPH receptor A7)
- HIC2 (HIC ZBTB transcriptional repressor 2)
- ZNF454 (zinc finger protein 454)
- C19orf33 (chromosome 19 open reading frame 33)
- ZNF124 (zinc finger protein 124)
- RNF220 (ring finger protein 220)
